Organism: Mus musculus
Source: Enrichr library Gene Perturbations from GEO
Set type: genes differentially expressed after knockdown, knockout, mutation or overexpression of the named gene
Resource: http://www.ncbi.nlm.nih.gov/geo/

Up-regulated or higher (382):
Slc47a1, Adrb3, Cd53, Ppl, Ptgds, Mob1a, Stk32c, Tpmt, Pctp, Ly86, S100a9, Pla2g7, Tceal8, Anxa5, Cebpd, Adi1, Cenpm, Cybb, S100a11, Rgs16, Asns, Cd9, 1810055G02Rik, Egr2, Ifih1,
Serpinb1a, Nfia, Suco, Mgat2, Tlcd2, Orm2, Cd68, Mmp19, Ptprc, Pik3c2g, Stat1, Usp22, Hck, Stom, Sbk1, Gm7334, Mpeg1, Btg2, Fign, Fmo3, H3c14, Lyz2, Hipk3, Rac2, Pdk4,
Sod3, Ptpn9, Lgals3bp, Grk5, Aqp4, Atf3, Extl1, Cux2, Rtn4, Fasn, Lama3, Lats1, Mtmr1, Plekhb2, Tnfrsf14, Lcn2, Tert, Fgf1, Mtap, Cyba, Dusp1, Pilrb1, Stat5b, Bche, Crip2,
H2ac23, Tmem71, Slc15a3, BC089597, Srgap3, Gstt3, Fdps, Rgs2, Aif1, Hmgn2-ps1, Cd74, Gna12, Cald1, Lpgat1, Actb, Spred1, Rdh9, Smo, Orm3, Prox1, Vnn1, Plin5, Cln5, Nt5e, Cert1,
Gpam, Fcgr3, Foxa3, 2010003K11Rik, Cdkn1a, Rad23a, Mpzl2, Marco, Hyou1, Nt5c2, Ddx60, Hyi, Slc39a14, Ier2, Cyp2b9, Ddit4, Jun, Smoc2, Ahcyl1, Casp3, Sppl2a, Rdh11, Pik3ap1, Raet1a, Mtmr3,
H2-Ab1, Plac8, Nup153, Suclg2, Hunk, Siglece, Acot4, H2-DMa, Lrp4, Ivns1abp, Adrb2, Slc22a7, Lrrc59, Tgtp1, Il1b, Celsr1, Irf9, Gfra1, Lgals8, Ceacam1, Chka, BC021785, Nr4a1, Ate1, Isyna1,
Parp16, Ubiad1, Dct, Rgs1, Ipo7, Plekhf1, Utp11, Hspa1b, Col4a2, Sult1e1, Dsg2, Sel1l, Rian, Dmgdh, Gm7609, St3gal6, Thbd, C1qa, Srrm4, Gadd45b, Hspb1, Dnajc12, Flvcr2, Axl, Nox4,
Ncoa4-ps, Mia2, Cyp7a1, Ifi27l2a, Kdm7a, Fpr2, Pglyrp2, Niban2, Hr, Trim30a, Robo1, Klf1, Irgm1, Sgpl1, Rhbg, Fmo5, Slc44a3, Nr1i2, Cyp2c38, Il1rn, Wfdc2, Tex12, Nsdhl, Lgals9, Akr1b7,
H2-Eb1, C1qb, Slc11a1, Baiap2l1, Gja4, Vav2, Fggy, Gadd45a, Mmd2, Il6st, Atp11c, Gbp6, Psmb8, Gbp7, Rrm2, C1galt1, Trim2, Pknox1, Zfp426, Mme, Lyve1, Atrn, Noc3l, Bach2, Pacs2,
Ncoa2, Tmem98, Gck, Gm2223, Klf6, Isg15, Clec4f, Bmp6, Apol9b, Hnf4a, Camk2b, Litaf, Il6ra, H2-Q7, Pcx, Vegfb, Cptp, Apoa4, Slc34a2, Dhcr24, Arsg, Epas1, Scarb1, Il17rb, Cd14,
Pmm2, Cav1, Pcyt1a, Vasn, Slc45a3, Serinc1, Meg3, Ccnf, Prtn3, Gstm6, Akr1d1, H2-Aa, Col4a1, LOC100045796, Ak3, Gm3579, Rsad2, Sdsl, Cap1, Dok1, Acot2, Hycc1, Rcan2, Vldlr, Ikbke,
Mmgt2, Sdf2l1, Adar, Scd1, Gldc, Ms4a6b, Gadd45g, Zfp36, Rnf14, Rasgrp2, Cldn1, Serpina3n, Adam10, Nat8f2, Pltp, Dusp6, Met, Gdf15, Lst1, Lrp5, Tmem51, Saa2, Fabp5, Lilrb4a, Prg4,
St6gal1, Prps2, Ctss, H3c15, Tmem267, Tmem141, Fam167b, Fos, Prkar2a, Ldlrap1, Serpina3k, Gpt2, Prdx2, Ddx19a, Ppt1, Atp11a, Slc15a4, Ctla2b, Socs3, Hacd4, Cd44, Clec7a, Oasl1, Tmem184c, Ropn1l,
Saraf, Irf7, Igfbp3, Sigmar1, Ear2, Egr1, BC023105, Nedd4, Csad, Zbp1, Ggcx, Tbc1d24, Cldn2, Vsig4, Abca1, Dnase2a, Prxl2b, Ccn2, Fkbp5, Ifit1, Ces1g, P2ry1, Csf1r, Sack1f, Pkm,
Zfhx4, Aldh1b1, Cfp, S100a8, Nudt4, Usp18, H2-Q6, Ccl6, Ywhag, Dmd, Myc, Trp53inp1, Abcb7, Abcd2, Cyp2c39, Tcim, Cd5l, Ecm1, Vps35, Sntb1, Tyrobp, Actg1, Lsm12, Cxcl1, Emp2,
Oas1a, Ski, C1qc, Snhg5, Tm7sf2, Proz, Caprin1

Down-regulated or lower (218):
2700079J08Rik, Abca8b, Abcb1b, Abcc2, Abhd6, Acta1, Adcy6, Adgrb1, Adgrg3, Agrp, AI503316, Prg3, Alas2, Aox1, Aox3, Arhgef10l, Asic5, Atmin, Atoh8, Bace2, BC024137, Bcl9l, Bco2, Bik, Bsdc1,
C80012, C9, C920021L13Rik, Carmil1, Cbx4, Ccnk, Cd209c, Cdk5rap1, Ces1e, Ces1f, Ces2c, Ciapin1, Cidec, Cirsr, Clec2d, Cnmd, Col5a2, Cspg5, Csrp2, Ctse, Cyp1a2, Cyp2a12, Cyp2a5, Cyp2c29, Cyp2c37,
Cyp2c50, Cyp2c54, Cyp2f2, Cyp2g1, Cyp2j9, Cyp7b1, D2Ertd127e, Dbp, Dhrs7, Dio1, Dmbt1, Doc2a, Echdc2, Elp2, Ephx1, Etfbkmt, Fam151a, Fev, Fitm1, Fmn2, Frg1, Fst, G0s2, G6pc1, Gal3st1,
Gcgr, Gdpd3, Gfpt2, Gm2682, Gm6030, Gmpr, Gpcpd1, Gpd2, Gsta1, Gsta2, Gtf2h3, Hmgb3, Hsd3b5, Hsd3b6, Ifnb1, Ift57, Igfbp5, Igh-VJ558, Ighm, Igkv6-23, Igkv8-30, Ihh, Inmt, Irag1, Irs2,
Itih5, Jchain, Kcnk13, Kdf1, Kdm2b, Klf10, Krt6b, Lad1, Lect2, Lgr5, Map3k6, Meis3, Meox1, Miip, Mpp7, Mup10, Mup4, Mup5, Myo7b, Myom2, Nat8f1, Ncmap, Ndufs5, Ngrn, Nnmt,
Noct, Npm3-ps1, Npr2, Nr0b2, Nr1d1, Nrep, Nrp1, Nucb2, Nudc, Nudt7, Nup210, Olig1, P4ha2, Pard6a, Pcsk4, Pde4b, Pebp1, Plcb2, Plekhb1, Postn, Pparg, Ppargc1b, Ppp1r14a, Prp2, Prss40,
Ptgis, Ptk2b, Pttg1, Rap1gap, Rbmx2, Rcc2, Rccd1, Ren1, Rhbdl1, Rpl17, Rps4l, Saa3, Cd36, Sel1l3, Serpina12, Serpine2, Sp5, Sfxn1, Slc22a3, Slc22a5, Slc25a51, Slc39a4, Slco1a1, Slco1a4, Slco2a1,
Smyd2, Snord47, Sntg2, Spef1, Spsb4, Srrm2, Stac, Stmn1, Sult5a1, Svep1, Svs3a, Syt3, Sytl1, Tagln3, Tamm41, Tbcel, Tcea3, Me1, Timmdc1, Tmem250, Tmem9, Tnnc2, Tnnt3, Tram2, Treh,
Trem3, Trip6, Tsc22d1, Tsc22d4, Tshz2, Ugt2b38, Upp2, Urod, Usp2, Vwf, Wdpcp, Wdr90, Wdtc1, Wsb1, Zfp395, Zfp612, Zfp954, Zscan2

Gene set: Nr0b2 KO mouse GSE40775 sample 2398
Study: GSE40775
